Organism: Homo sapiens
Source: Enrichr library L1000 Kinase and GPCR Perturbations
Set type: genes differentially expressed after knockdown, knockout, mutation or overexpression of the named gene
Resource: https://clue.io/

Up-regulated or higher (300):
ABCC5, ABCC6, ABCC9, ACSM5, ADAM10, ADAM22, ADCY2, ADRA2C, AOAH, APOB, APOF, ARHGEF12, ARHGEF38, ARHGEF9, ARL6IP1, ARSL, ATP2B3, ATRN, AXIN1, BCL2, BHMT, BORCS6, C11ORF48, C13ORF41, C1orf35,
C9ORF38, CACNA1F, CAD, CARD14, CARD8, CCDC15, CD4, CD74, CDK10, CENPE, CEP162, CEP295, CERS6, CHIA, CHRNA6, CKAP5, CLBA1, CLCN2, CNTLN, CPSF1, CRACDL, CRISP1, CRISPLD2, CRYGD, CTTN,
CXCL12, CYP4A11, CYP4A22, DCAF8, DDB1, DDHD2, DDO, DDX31, DGCR11, DLAT, DLC1, DLG3, DNM1, DYM, DYNC2H1, DYRK1A, EGR1, ERC1, ERG28, EXOC6B, EXTL3, EYA3, FBXW4P1, FCN2, FDPS,
FGFBP1, FLJ42627, FMO5, FOXB1, FOXL1, FPR3, GATA1, GHITM, GHSR, GID4, GLI2, GOLPH3L, GPLD1, GPR107, GRIK5, GUSBP11, H1-6, HAAO, HFE, HMGCR, HNF4G, HNRNPK, HRH4, HSPB1, HUNK,
IGSF6, IL18R1, IL1RAPL2, IL25, INTS14, IQSEC3, ITGA2B, ITGB6, ITPR2, KERA, KHDRBS1, KIF14, KIR3DL1, KLKB1, KRT19P2, KSR1, L2HGDH, LCOR, LGI2, LILRA1, LILRB2, LINC00588, LINC01565, LOC100134713, LOC644450,
LRPPRC, LSG1, MAP2K1, MAPK9, MARS1, MASP1, MBL1P, MC3R, MED18, MFAP1, MFN1, MICU1, MORF4L1, MSX1, MSX2, MTAP, MTMR14, MTNR1A, MTSS2, MUC1, MVD, MXD3, MYCNOS, MYF5, MYO7A,
MYO7B, NCOR2, NDE1, NEUROD2, NF1, NFATC3, NGF, NME8, NOL4, NOTCH1, NPHS2, NPIPB3, NPY6RP, NRAS, OGA, OIP5, OLFML3, ONECUT1, OPRL1, OR12D2, OR3A2, OVOL2, PABPN1, PAFAH1B2, PAM,
PANK3, PATZ1, PCDHA2, PCSK1N, PER3, PFKFB2, PFN2, PGCKA1, PHKG2, PIK3C2G, PIK3R3, PIP4K2B, PKDREJ, PLA2G10, PLEK, PLSCR4, PMCH, PNN, POFUT2, POLR2B, PPARA, PPIP5K1, PPP4R4, PRCC, PROC,
PROZ, PRPF3, PRRC2B, PTTG2, QTRT1, RAB3GAP2, RAB40B, RAD17, RARS2, RASL10A, RAX, RECQL5, RGS3, RGS7, RNF40, ROGDI, RPL10, RPL13A, RPL19, RPL23A, RPL7, RPLP0, RPS15, RXRA, SAMD14,
SAMD4A, SCO2, SDR39U1, SEC22A, SEPTIN2, SERPINE1, SGCB, SH3GL2, SHANK2, SHMT2, SIGLEC8, SIGLEC9, SIRT5, SKP1, SLC13A1, SLC34A2, SLC7A1, SMAD4, SMC1A, SMCP, SMIM8, SNRNP35, SNX3, SNX7, SOCS2,
SPI1, SPTB, STAT5B, STX2, SULT1C2, SUPT20H, SYP, SYT5, TAC1, TAF5L, TAS2R14, TAS2R4, TCF4, TEX13A, THAP3, TLN1, TLR3, TMUB2, TNN, TPR, TRGV5, TRIM52, TRMT2B, TSPAN32, TSPAN9,
TTC38, TTLL5, TUBB7P, TUBGCP3, TXNRD1, UIMC1, UROD, VPS11, VPS13C, VPS45, WAS, WDR45B, WFDC8, WNT8B, WRNIP1, ZC3H7B, ZIC1, ZKSCAN5, ZMAT5, ZNF142, ZNF221, ZNF3, ZNF576, ZNF696, ZNF764

Down-regulated or lower (300):
IL12RB2, POP1, AZGP1P1, PIGC, CDK20, RDH8, SPAG11A, ARL4C, OXT, UBXN4, CD5, NPBWR2, CCAR2, NSUN7, PCDHA5, POPDC2, SLC15A1, TMCO1, NTN1, LOC100128640, OBSCN, HLA-F-AS1, ABTB2, GRM7, PGAM1,
RPL7A, LSM5, DSCC1, ADAMTS9, E2F1, RXFP3, RALGAPA1, DNAH7, GPR18, TSHR, SETMAR, PASK, PCCA, ABCF2, ERCC6L, EPB41L5, PTK6, ST20, ENDOD1, GEMIN8, IGHA1, ATP6V0B, SELENOF, KRT84, PHLDA2,
OR10C1, EPB41L1, UTP25, SLIT1, ABHD8, MDH2, HS2ST1, DPYSL4, ZKSCAN1, CNNM1, TMEM238L, DDX52, RPL3L, DR1, PHF3, DTNB, PRB3, YPEL1, CNKSR2, H2AC25, ZNF611, ZCWPW1, KRT37, DPH2, DNAAF8,
TTF1, MIA3, ISG20, SCNN1D, NDST4, DBNDD1, GNA11, TTI2, GRIP1, DRD2, MRPS14, SAXO6, PKNOX2, TULP1, FHL2, LDB3, AZI2, LMAN2, CHAC1, HGH1, NR2F6, C11orf58, GTF3C3, METTL5, ESRRB,
MSL3, RPS6KA4, RPS6KA2, CCDC121, WNT1, HCRT, PDE11A, HOXB8, TSSK1B, GRIK4, LMOD1, MKRN3, ATP1A2, TEX10, TRIM28, NUBP2, PHKG1, POU3F4, MTA2, SCAMP2, RBFA, IL17A, UBXN8, FBXO24, MPL,
CCL24, DSCAM, GPR137, AKIRIN2-AS1, SEC14L4, BFSP2, SPACA1, RIPK2, CYBRD1, PEX7, RUNX2, HMOX1, TRPC3, SSBP1, GUK1, IL36RN, RXRB, EIF3K, UPK3A, PPIEL, ASRGL1, BLVRA, CDR2, WTAP, ADRA1A,
SOX14, MIOS, MYL4, COX7A2, GCC1, KCTD5, EIPR1, RRAS, KDM1A, TSGA10, ZNF480, CC2D1A, GRIA3, PART1, FAM215A, ABHD6, PSMA3, ACOT11, TRAK2, SYDE1, EEF1A1, C22orf31, GFRA3, UNC93A, RRBP1,
KIR3DX1, TRAIP, RXRG, UTP11, SRY, AGFG1, PIAS4, DALRD3, AGRP, PARM1, TCEAL2, BMP8A, NEUROG2, ZNF292, INTS7, MRPL52, TK2, SAGE1, WIPI2, PCIF1, ZNF205-AS1, ITIH5, KRT31, CLK3, SOCS3,
RIC3, ODF1, BUB1, FOXE3, MEAK7, ELOA2, IER3, PRDM5, ELAC1, CFAP74, PPEF2, RPL23, FKBP1B, CYP3A43, SHH, VEZT, UNC5C, UBC, HRC, TTLL1, SRC, SGSH, AUNIP, DOT1L, HDDC2,
NMUR1, BCHE, TNFAIP2, CSPG5, FSCN3, H2AZ2, PPFIBP2, CEMIP2, DLEC1, DLGAP1, PWP1, LOC647070, HSPA1L, H6PD, ST8SIA5, ATP5F1C, TACC1, FAIM2, HTR4, TBX2, EDAR, PLA2G3, CACNB1, PHACTR4, GPR132,
PLA2G5, DUSP6, CROCC, HAT1, CAPZA1, SLC5A5, TSC22D2, DNAH3, USP2, ATF7, CAMKMT, NPAP1, SERPINB13, TDRD12, DCHS2, PACC1, PSMB2, C10orf95, BAZ2B, ATG2B, ANTKMT, MAU2, LENEP, FBXO40, SYNJ2,
HSPB8, OR2F1, SLC25A31, TMEM135, MYH15, PHAF1, RBMY2FP, CRYZ, FBXL18, STX1A, NEB, LEF1, AANAT, MCUB, SCIN, CINP, SACM1L, EIF1, KCTD14, LIMK2, FANCC, RPL28, CDC6, SEMA4G, KCNV1

Set: ULK2 knockdown 96h HCC515
